Gene set: CPC010 A375 6H-BRD-A69429454-10.0
Species: Homo sapiens
Database: Enrichr library LINCS L1000 Chem Pert
Set type: genes differentially expressed after treatment with a drug or compound
Resource: https://clue.io/

Up-regulated or higher (33):
- DSP (desmoplakin)
- RAP1GAP (RAP1 GTPase activating protein)
- ARPC4 (actin related protein 2/3 complex subunit 4)
- DCUN1D4 (defective in cullin neddylation 1 domain containing 4)
- DHRS7 (dehydrogenase/reductase 7)
- PPIG (peptidylprolyl isomerase G)
- PPFIBP2 (PPFIB scaffold protein 2)
- LOXL3 (lysyl oxidase like 3)
- IFI44L (interferon induced protein 44 like)
- ACADL (acyl-CoA dehydrogenase long chain)
- NAV2 (neuron navigator 2)
- ARID5B (AT-rich interaction domain 5B)
- BCR (BCR activator of RhoGEF and GTPase)
- ATXN1 (ataxin 1)
- CLDN7 (claudin 7)
- XBP1 (X-box binding protein 1)
- CNOT8 (CCR4-NOT transcription complex subunit 8)
- BTF3P11 (basic transcription factor 3 pseudogene 11)
- AQP1 (aquaporin 1 (Colton blood group))
- CERS4 (ceramide synthase 4)
- CNOT3 (CCR4-NOT transcription complex subunit 3)
- ALDH18A1 (aldehyde dehydrogenase 18 family member A1)
- MLN (motilin)
- ATP1A1 (ATPase Na+/K+ transporting subunit alpha 1)
- CNPY2 (canopy FGF signaling regulator 2)
- CENPM (centromere protein M)
- SYK (spleen associated tyrosine kinase)
- ELK4 (ETS transcription factor ELK4)
- PPIA (peptidylprolyl isomerase A)
- ATXN10 (ataxin 10)
- AGO2 (argonaute RISC catalytic component 2)
- EIF4E (eukaryotic translation initiation factor 4E)
- EPB41L3 (erythrocyte membrane protein band 4.1 like 3)

Down-regulated or lower (14):
- APOF (apolipoprotein F)
- CCKBR (cholecystokinin B receptor)
- ZNF787 (zinc finger protein 787)
- CLCA2 (chloride channel accessory 2)
- ATG12 (autophagy related 12)
- BFSP1 (beaded filament structural protein 1)
- KDM3A (lysine demethylase 3A)
- DNAI2 (dynein axonemal intermediate chain 2)
- DHTKD1 (dehydrogenase E1 and transketolase domain containing 1)
- SASH3 (SAM and SH3 domain containing 3)
- CASP6 (caspase 6)
- ITGB2 (integrin subunit beta 2)
- TDRD3 (tudor domain containing 3)
- PAGR1 (PAXIP1 associated glutamate rich protein 1)
